Organism: Rattus norvegicus
Source: Enrichr library DrugMatrix
Set type: genes differentially expressed in rat or human cells and tissues after a compound
Resource: https://ntp.niehs.nih.gov/drugmatrix/

Up-regulated or higher (336):
A2m, Aadac, Aadat, Abcb11, Abhd2, Acaa2, Acadl, Acadm, Acadvl, Acat1, Acp2, Acp6, Adh4, Adhfe1, Adtrp, Auh, Aif1, Aifm1, Akr1a1, Akr7a3, Alad, Amfr, Ang, Aox1, Apcs,
Apoa1, Apoa2, Arf4, Arg1, As3mt, Asgr1, Asgr2, Atp5f1a, Atp5f1c, Atp5mc1, Atp5mf, Atp5po, Atp6v0b, Atp6v1f, Bola1, Bri3, Bud31, C13h1orf115, C1qb, C2, C5h1orf210, C5h1orf50, Ca3, Calm3, Cavin3,
Ccl11, Ccl6, Cd14, Cd302, Cd3d, Cd74, Cdh1, Cdh17, Cdo1, Cela1, Cfl1, Chdh, Churc1, Cib1, Cisd1, Clp1, Clta, Clu, Cnn3, Commd5, Commd8, Cops9, Cox7b, Cpn1, Cr1l,
Crym, Cstb, Ctsh, Ctsl, Cuta, Cxcr1, Cyp17a1, Cyp1a2, Cyp2c6, Cyp4f6, Cyp51, Ddc, Decr1, Depp1, Dio1, Dnaja2, Dnase1l3, Dus1l, Dusp11, Eef1b2, Eif2s2, Eif3h, Emc3, Etfb, F10,
F5, Fabp1, Fabp7, Fam162a, Fam89b, Fbxo9, Fbxw5, Fcgrt, Fetub, Fkbp1a, Fmc1, Fuca1, Furin, G0s2, G6pc1, Gabarap, Gadd45gip1, Gch1, Gchfr, Gclm, Gdf15, Gmppa, Grpel1, Gstp1, Gucy1b2,
Guk1, Gys2, H1f6, H2az2, Haao, Hdip1, Hexa, Hhex, Higd2a, Hmgb1, Hp, Hprt1, Hsd17b2, Htra1, Hypk, Idi1, Irf7, Itm2c, Ivd, Jtb, Kat2b, Kdelr2, Khk, Klf9, Lamp1,
Lamtor2, Lgals3bp, Lgals8, Lipc, LOC100910973, Lrpap1, Ltap1, Lypla1, Macrod1, Macroh2a1, Manf, Mbl1, Mdh2, Mgmt, Mgst1, Mif, Mmp14, Mrpl17, Mrpl32, Mrpl43, Mrpl9, Mrps11, Msmo1, Mtarc2, Mvd,
Mvk, Naxe, Ndufa3, Ndufa5, Ndufb11, Ndufb5, Ndufb7, Ndufb8, Ndufs2, Nedd8, Nfe2l2, Nherf1, Ninj1, Nipsnap1, Nipsnap3a, Nit1, Nme2, Nme3, Nnt, Nop10, Nop58, Npc2, Nsdhl, Nupr1, Oas1k,
Os9, Osgin1, Ostf1, Park7, Pck1, Pdcd2, Pdlim1, Pdzd11, Pebp1, Pemt, Pfdn2, Plau, Plbd1, Pmpca, Pc, Polr2g, Polr2i, Pon1, Ppp1ca, Prdx1, Prdx2, Prelid1, Prkd3, Proc, Psma4,
Psma5, Psmb3, Psmb4, Psme1, Psme2, Ptpra, Pts, Pttg1ip, Puf60, Pxmp2, Rab17, Rab29, Rab38, Rab5if, Ran, Rbis, Rbm25l1, Rbm8a, Reep6, Reln, RGD1561181, RGD1565157, Rnasek, Rnf128, Rnls,
Rpl13a, Rpl18, Rpl21, Rpl32, Rpl35a, Rpl39, Rpl6, Rps10, Rps11, Rps15, Rps17, Rps20, Rps7-ps20, Rps8, S100b, Sdc2, Selenoh, Selenow, Serpina10, Serpina3c, Serpina3m, Slc10a1, Slc22a1, Slc22a7, Slc25a30,
Slc2a3, Slc38a3, Slco2b1, Slpi, Smim26, Smpdl3a, Snrnp27, Snrpb, Snrpel1, Snw1, Snx24, Sod1, Sorbs1, Sparc, Spp2, Stmp1, Sub1, Sult2a1, Tbca, Tgoln2, Timm13, Timm23, Tm9sf1, Tm9sf2, Tmed10,
Tmem150a, Tmem205, Tmem208, Tmem256, Tmem50a, Tmem97, Tnfrsf1a, Tpt1, Trpm7, Tspan12, Tspan31, Tusc3, Txn1, Ube2b, Ube2l6, Ugp2, Upb1, Uqcc2, Uqcrh, Urah, Urod, Use1, Usp18, Usp3, Vdac3,
Vmp1, Vtn, Washc3, Wdr11, Wfdc2, Xirp1, Yars1, Yipf1, Ywhah, Zeb1, Zfp36l1

Down-regulated or lower (264):
Pdia3, Gstt3, Slco1a1, Gbe1, Gpalpp1, Pgap6, Sec22b, Uqcrc2, Dmgdh, Tfrc, Sar1b, Rpl12, P4hb, Esd, Swi5, Pecr, Zfhx4, Mat1a, Akr1c14, Gda, Farsb, Fmo5, Inhbe, Med1, Adi1,
Ephx2, Tsku, Sdhb, Kank1, Rpl10a, Tprg1l, Hibadh, Vps51, Pmvk, Vrk3, Pkdcc, Cyp2c22, Adh1c, Cyp2e1, Lman1, Ldhal1, Bckdhb, Slc25a20, Peli1, Clpx, Acsl1, Hacd2, Acly, Msrb1, Rps19,
Srsf5, Adipor2, Ppp1r3c, Ppp2r1b, Acsl4, Gstm1, Gsta3, Gls2, Akr1d1, Nrep, Adora3, Stac3, Acox2, Ebp, Carhsp1, Rpsa, Rps3a, Hspb3, Prodh1, Aldh6a1, Hspe1, Cyb5a, Selenop, Mtarc1, Atp5mc3, Papss2,
Ccdc47, Cth, C17h6orf62-ps1, Sert1, Arap1, Anapc5, Lage3, Prodh2, C3, Crot, Tent2, Tars1, Scn4a, Dusp2, Pabir1, Alb, Hsd17b6, Rrp7a, C5l1, Ssna1, LOC120101643, Cd63, Il33, Tram1, Araf,
Cxxc5, Ctsc, Rarres2, Smad5, Maob, Sc5d, Fahd2a, Tsc22d1, Psme4, Gldc, Insig2, Prph, Tat, Ghdc, Me1, Banf1, Sdf4, Acy1, Rack1, Phb2, Sult1a1, Map2k5, Gsta2, Serpind1, Snx5,
Tln2, Pdia4, Nudt4, Avpr1a, Fgb, Cp, Baat, Aspg, Abcc6, Kcna2, Bet1, Atp1b1, Pgrmc1, Kynu, Gnpnat1, Tacr1, Nptxr, Csrp1, Srd5a1, Grhpr, Mrpl16, Tm4sf4, Mrps5, Hoga1, Gckr,
Myd88, Tnfaip1, Dgat2, Srrm2, Itih3, Mgat3, Bkgd, Acox1, Hrg, Hadh, C4bpa, Echs1, Csad, Abtb2, Tubb4b, Sccpdh, Perp, Copa, Popdc2, Agpat2, Apoc1, Cyp7a1, SULT1C1, Nit2, Lcat,
Tmed2, Gars1, Ces1c, Ei24, Cyp2c11, Hspa5, Plg, Snrnp25, Rida, Sds, Hacl1, Mrps23, Canx, Fah, Tuba1b, Azgp1, Coa5, Ldha, Hnrnpk, Eif4g2, Orm1, Comt, Hnrnpm, Dpyd, Chst10,
Pklr, Gc, Fasn, Hspb8, Glod5, Tmem14c, Fth1, Sephs2, Cpd, Nlgn2, Slc2a2, Taldo1, Wdr83os, Isca2, Cyp3a23-3a1, Dstn, Btf3, Cpq, Pgk1, Fcna, Mst1, Sigmar1, Dapk1, Vps25, Gclc,
Fbp1, Arf5, Polg2, Slc27a2, Napa, Ndufaf8, Fads1, Faap24, Ces1e, Apoe, Acaa1b, Uso1, Hal, Sult1e1, Glyatl2, Ftcd, Pbld1, Pigr, Mmp2, Hmga2, Aldh3a2, Rpl23, Klkb1, Ibsp, Acsm2,
Selenbp1, Gjb1, Znrf1, Ahcy, Eif2s1, Apoa5, Ugt2b15, Cyp2a2, Dpys, Gnmt, Capn15, Dhtkd1, Mal2

Gene list: Cytarabine-23 mg/kg in Saline-Rat-Liver-1d
